Injury Presenting Pericyte-Derived Scarring GSE93976 2
Mus musculus, Enrichr library RNAseq Automatic GEO Signatures Mouse

Study: GSE93976
Set type: genes differentially expressed between conditions of a GEO RNA-seq study

Up-regulated or higher (250):
Ndufaf5, Cox7c, Kifbp, Fh1, Thap12, Kpna1, Stard4, Ppp3r1, Ubl3, Nudt19, Fdft1, Tmem41b, Mreg, Sacm1l, Sucla2, Bnip3, Lrch2, Pex7, Fkbp3, Pafah1b3, Nadk2, Slc1a1, mt-Co1, Zfp422-ps, Nudt11,
Eif2s3x, Usp14, Atp6v1h, Nme1, Rab6a, Negr1, Epdr1, mt-Co3, Sdhd, Mzt1, Acsl6, Atp5mk, Ndufs4, Gm10163, Suclg1, Vps35, Slc25a18, Acyp1, Me1, Vapa, Actr10, Fbxo33, Sub1, Glrx, Slc25a33,
Gmpr, Ndufb4c, Nfu1, Eps15, Echdc1, Rpp30, Pank1, Abcb7, Ndufv2, Wdr37, Tspan12, Cul2, Slc1a4, Skp1, Bhlhb9, Insig1, Mccc2, Klhl23, Atp6v1a, Fcor, Pdyn, Ola1, Rlbp1, Cystm1, Mrps14,
Mtrnr2l7, Atp5po, Arl16, Bcap29, Coa3, Ndufb9, Nsg2, Cdh10, Capza2, Lrrtm2, Abat, Stmn2, Uqcc2, Mgst3, Gm21769, Hmgcr, Dmrtb1, Mospd1, Rhobtb3, Adk, Gpm6a, Rcn2, Selenot, Nsdhl, Dld,
Minar2, Tomm20, Kcnab1, Sar1b, Vbp1, Mob4, Etv1, Eif1ax, Serinc1, Brinp3, Msmo1, Mien1, 1110059E24Rik, Vamp7, Rufy3, Vma21, Sqle, Ndufb6, Calb2, Kras, Rsrc1, Arxes1, Acat2, Itfg1, mt-Nd4,
Sccpdh, Scoc, Ndufs1, Tomm70a, Tmx3, Cdc50a, mt-Nd3, Tpd52l1, Dusp26, Gabrg1, Lhfpl3, Smim10l1, Tmem35a, Septin7, Usp46, Omg, Nxt2, Ndufa11, Hsdl2, Paip1, Slc6a11, Gcsh, Hopx, Slc35f1, Fbxo3,
Naa38, Mrpl1, Rraga, Btbd1, Enho, Lrrtm3, Tars3, Sv2b, Rbx1, Cops2, Tagln3, Ttpa, 9330132A10Rik, Bckdhb, Vps29, Mpc1, Brcc3, Erg28, Eloc, Rnf227, Klhl4, Mmd, Tfrc, Syt4, Lias,
Gm12918, Ypel5, Gm6710, Pkia, mt-Atp6, Mpv17l, Mpc2, Ndufaf1, Acbd5, Arxes2, Svip, Pfn2, Fundc1, Micu3, Atp5mj, Glrb, Ttll11, Idi1, Gabra4, Armcx2, Extl2, Slc25a46, Acyp2, Psma5, Rpl22l1,
Dcun1d1, Atp5pf, Elovl4, Tmem229a, Ube2v2, Tusc3, mt-Nd4l, Rpl31-ps9, Drg1, Ndufc2, Gclm, Scrn3, Gm12663, Cadm2, Trappc2, mt-Atp8, Triqk, mt-Nd1, Atl2, Emc4, Polr3k, Mcts1, Ndufc1, Atp5f1c, Arln,
Pbdc1, Nudt12, Yars2, Spryd7, Napg, Nicol1, Nutf2, Psmb1, Ptp4a1, Slc7a10, Pmvk, Uqcrc2, Apoo, Nipsnap2, Dipk1a, Hnmt, Rab5a, Uba3, Ndfip1, Rps7, Ntm, FUT10, Tceal1, Ndfip2, Nim1k

Down-regulated or lower (250):
Col4a5, Poglut2, Scara3, Gm20605, Bach2, Plekha2, Col1a2, Mmp2, Nid1, Emilin1, Ephx1, Rarres2, Nab2, Stard9, Myzap, Thbs2, Col6a2, Ptger1, Tram2, Apoc1, Gm15801, Prrx2, Dnhd1, Pdgfrb, Col15a1,
Svil, Col6a3, Gm8783, Cercam, Synpo, Ccl21a, Epha3, Phldb2, Anxa3, Sh3pxd2a, Col4a2, P3h3, Pi15, Cnot12, Plekhg2, Col5a1, Vcl, Ddr2, Itpr3, Gdf10, Crtc2, Col12a1, Lamc1, Dact1, Atp6v0a4,
Grk4, Pamr1, Igfbp7, Dse, Adcy7, Mfap4, Cnot3, Pcgf2, Col6a1, Ptpn21, Lama5, Crtc3, Dcn, Igfbpl1, Ifitm3, Col5a2, Fgfr1, Itga5, Cpz, Nfatc4, S100a4, Kcnj15, Swap70, Cyp2f2, Plekha4,
Efnb1, Col18a1, Mn1, Cavin1, Lmna, Col16a1, Mical2, Ssc5d, Bicc1, Eln, Scarf2, Svep1, Ccn4, Fndc1, Tgfbr2, Ccnd2, Dock6, Colec12, Zmynd15, Sema3b, Fstl1, Flna, Tead3, Foxp2, Smtn,
Ppic, Plec, Gm17132, Col4a1, Loxl1, Mcam, Htra4, Rhoj, Lpp, P4ha2, Pcolce, Plat, Itgbl1, Egflam, Tgfbi, Naaa, Kctd11, Scn7a, Egfl8, Lrrk1, Matn2, Arhgef40, Lamb2, Lrrc45, Ccn5,
Fbln1, Cpxm1, Pdgfrl, Tnip2, Rcn3, Filip1l, Col7a1, Ifitm2, Pttg1, C2, Shc1, Myd88, C1qtnf2, Frmd6, Col14a1, Sec16b, Mxra8, Ehd2, Mrc2, Ecrg4, Angptl2, Vasn, Lbp, Ltbp1, P3h1,
Pear1, B430203G13Rik, Procr, Abca9, Smoc2, Tbx18, Hspg2, Fhod1, Igf2r, Adamts2, Col1a1, Lama2, Ltbp4, Ltbp3, Ciz1, Col27a1, Lamb1, Snai2, Col6a5, Cped1, Fkbp10, Angpt2, Snai1, Srpx, Egfr,
Bgn, Mfap5, Uaca, Tns1, Serpinh1, Akap8l, Adamts12, Prickle3, Notch2, Kank2, Postn, Sulf1, Cemip, Fn1, Oaf, Adamts10, Nid2, Mmp14, Serpinf1, Marveld1, Tbx2, Gypc, Gldn, Ptpn14, Anxa1,
Bmp1, Mmrn1, Mmp23, Thbs3, Col3a1, Loxl2, Sfrp4, Ehbp1l1, Col5a3, Man2c1, Lum, Col22a1, Ccnl2, Sdk1, Slco2a1, Cdc50b, Pan2, Twist1, Rab3d, Lyrm7, Crtap, Tns2, Egr2, Myh9, Muc6,
Rarg, Tspan11, Cd248, Nbl1, Ahnak, Serping1, Abi3bp, Pofut2, Tgm2, Ltbp2, Aebp1, Prelp, Sdc1, Lama4, Mfap2, Mgp, Zc3h11a, Ctsk, Myo1c, Col8a1, Jag1, Tnxb, Ccbe1, Kirrel1, Il16
